Organism: Homo sapiens
Source: Harmonizome dataset LINCS L1000 CMAP CRISPR Knockout Consensus Signatures
Set type: gene perturbation
Association: gene-gene associations by differential expression of gene A following perturbation of gene B
Measurement: gene expression by L1000 assay

Increased expression (250):
DNMT3A, USP7, POSTN, RPS4Y1, KDM5D, CHEK2, ARHGEF12, LTF, EIF1AY, TIMM22, FGG, ANO10, STC2, TNC, RGCC, CRABP2, ELANE, AKR1B10, SPINK5, HPGD, SIRT3, TMEM45A, MGP, SRGN, LOX,
SLC6A8, ORM1, DDX3Y, HP, MYBPC1, EFEMP1, LTBP1, APOB, AKR1C2, CSTA, CSRP3, AZU1, CFD, GLOD4, GSTA1, CEACAM1, ACTA2, TMEM158, CHST2, CHI3L1, PRDX2, APOC3, TSPAN5, ADORA2B, FGA,
MSX1, S100A9, VSNL1, SPRR1B, PDE4B, KRT5, KRT15, SPRR3, NCOA1, GAPDH, PITX3, SMAGP, IFITM2, GATM, IMPA2, ZIC1, FGB, SATB2, CES1, AGT, CDCA4, PRTN3, EMP2, PITX1, SELENOP,
ACTA1, NDUFA6, PHYH, BBOX1, PI3, CYP4B1, PRL, GPM6B, GPC3, CD59, TMSB15A, PRR16, SFTPD, BTG3, HOPX, S100A2, CIB1, WIF1, PLPP3, CRISP3, AFP, CPQ, RAB23, FOXG1, GABRE,
DHRS3, S100A8, NRN1, F3, CA12, PIR, TP63, NQO1, RPS5, SS18L2, SPRR1A, C11orf71, CIAO3, ADGRL2, AHNAK2, ALPL, SERPINB5, APOA2, GDF3, POU4F1, BCAT1, PRPF8, ACOX2, CAMP, HOXA11,
BTF3P11, KRT13, SELENBP1, AHCYL2, PDE6D, TRPS1, CACNA1A, TREM1, EDF1, SOX11, ALB, CTSG, MAGEA3, APOH, TTN, S100P, OLFM1, CNN3, NUPR1, DSG3, DEFA4, TGFBR2, NETO2, UBE2E3, MS4A3,
FMO5, UQCRC2, SCGB1A1, ANG, EMX2, GLUL, TNNC1, FZD2, PMP22, TIA1, DCXR, TMPRSS11D, HSD17B2, TRIM29, DAD1, UQCRH, MYL1, METRN, EFNA4, ANKRD49, PTDSS1, IFITM3, FDX1, STC1, C19orf53,
AUTS2, PDE8B, SLC24A3, RHOA, GSAP, COL1A2, PKIA, PLIN3, MPC1, PLCD1, ZMYND11, MRPS28, ANKRD46, COL3A1, APOA1, CEACAM6, SERPINB2, MXI1, KIF20A, CRTC3, KIF15, SIX2, EXOC5, CRK, TFPI,
NEFM, VIPR1, ARG1, IL1RN, NHERF1, ALOX5AP, ACTC1, SPRY2, ALDH3A2, HCLS1, KCTD20, IQGAP2, AQP3, SUB1, AHSG, NARF, SYNM, SERPINB3, EYA2, SLC16A1, CCL14, PENK, C4BPA, NREP, TSPO,
FHL1, SERPINE2, EIF3H, RYR3, DMD, GAD1, SERPIND1, HIGD2A, PRAME, CLNS1A, GPX7, GABRB1, RIMS3, KCNG1, HACD3, FXYD5, DAZAP2, CAMK2A, PGD, AKR1C1, NEBL, SETBP1, MAOB, ALDH1B1, AK1

Decreased expression (250):
TM9SF3, CASP10, POLG2, DNAJC12, IFI27, JCHAIN, MAP7, CXCL10, DEGS1, EIF5A, ATF3, XIC, LGALS3BP, HSPA6, SCG5, CXCL11, CFB, TFPI2, PTK2, TMEM176B, IFI6, SLC39A8, PLXNC1, PRKAR2B, CHN2,
ACP5, SFRP4, AMIGO2, NVL, IFIT1, RBM47, RGS5, PDGFRL, TJP2, IRS2, GDF15, HSPA1A, CCNA2, L1CAM, HOXB6, ADD3, AOC1, CMAHP, PLXNB2, ARHGAP29, HMGCS1, NID2, FGL2, RSAD2, ALCAM,
PALLD, BIK, PIEZO1, CD40, DNAJA3, PEG10, ZBED2, AGRN, NMU, QPRT, GALC, TSPAN13, CLGN, ENPP1, NPY1R, ITGAV, HDAC9, BIRC3, JAG1, CDH6, RGS16, CTBP2, LIPG, FOSB, BAZ2B,
MXRA5, HELLS, RABGAP1L, SAMD4A, CENPU, ECM2, WT1, MSLN, NLGN4X, STAB1, RNASE1, CRISPLD2, TNFSF10, GPX3, PLAAT3, PRKCI, AREG, GEM, EPHB2, SPON1, TMEM176A, ADGRF5, IFIT3, LRRC15, AEBP1,
ALOX15B, SIDT2, CYBB, PSAP, SPATS2L, AZGP1, CTSK, SAT1, SUCO, ADAM9, ISG15, HSPA2, TSC22D1, TARP, HERC6, ZBTB20, GALNT3, COL14A1, PDZK1IP1, CD86, C2, ZBTB18, KLK10, IGF1, WWC1,
GATA6, INHBA, MX1, COMP, VNN1, PTEN, THBS1, GALNT7, ZFPM2, SHTN1, SMURF2, SCN3A, CLDN3, PLK2, PPA1, IFI44L, ACSM3, CTSC, LSP1, MYRF, CXCL12, SEMA3C, GALNT2, BICC1, ZDHHC11,
DSE, PDGFD, OSBPL10, TSPAN15, TPD52L2, CILP, PLIN2, SLC44A4, C3, LAMC1, RNF144A, SNX10, FIS1, CXCL2, RAP1GAP2, GPRC5A, ITIH5, SMC1A, C5orf15, EHF, TUFT1, MITF, RIN2, NELL1, IL18,
PPP3CA, OGT, TCEAL9, AMOTL2, MYH10, LHFPL6, RCBTB2, LEF1, FAM13A, PXDC1, CDK18, TAP1, GCH1, SLC7A5, SERINC5, AXL, MBL2, NPIPB3, SLAMF7, FRZB, IFIT5, OAS3, IFI44, TCIRG1, DDX3X,
TRIP12, WARS1, APOL1, SEC31A, PLAU, CTNND1, CNTN1, TFF1, RHOBTB3, NR4A1, APOLD1, PFKM, PSMB9, OLFML2A, HTR2B, FXYD2, PDE10A, DMXL2, PLAAT4, ANGPTL2, GNAS, TRIM8, PARP8, LAMB1, TSPAN8,
NPTX2, ZNF217, TAX1BP3, LY75, AHR, TADA2A, IER5, LXN, EFNB2, RTP4, HLA-DQA1, CCL8, NEU1, LYPD1, OGA, BTG2, ASPN, RARRES2, IL13RA2, LMCD1, BANK1, QSOX1, TNFSF13B, DKK3, PTGER2

Gene set: SLC26A6
solute carrier family 26 (anion exchanger), member 6. This gene belongs to the solute carrier 26 family, whose members encode anion transporter proteins. This particular family member encodes a protein involved in transporting chloride, oxalate, sulfate and bicarbonate. Alternatively spliced transcript variants encoding distinct isoforms have been described. [provided by RefSeq, Aug 2013] (NCBI Entrez Gene Database, 65010)
Link: https://ncbi.nlm.nih.gov/gene/65010
